Organism: Homo sapiens
Source: Harmonizome dataset LINCS L1000 CMAP Signatures of Differentially Expressed Genes for Small Molecules
Set type: small molecule perturbation
Association: gene-small molecule associations by differential expression of gene following small molecule perturbation
Measurement: gene expression by L1000 assay

Increased expression (28):
1060P11.3, ADO, ANXA4, BAD, BEX4, C2CD2, CDKN1A, CNPY3, DDIT4, DUSP5, ENO2, FOSL1, FSD1, GDF15, HCAR3, HOXA10, MTA1, PDE8B, PDLIM1, PIH1D1, PRKCB, PTPN13, RAMP1, RAP2C, TFPI2,
TIPARP, TMEM45A, TNFAIP8

Decreased expression (39):
SLC12A2 KIF20A S100P MT1X GTPBP8 POSTN SERPINE2 COL10A1 SLC27A2 GSTA1 TCN1 PMP22 HES1 CEACAM5 INTS3 MAMLD1 DCN TGFBR3 IKZF1 SFTPB CXCL12 GPRC5A PHACTR2 IGF1R CEMIP
CD55 NR4A2 SPINK1 DLC1 SORL1 TENT5A SOBP RHOBTB3 DENND1B PLAGL1 MAP7 MTUS1 NFIB ADI1

Set: BRD-K37312348_-666_MCF7_6.0_h_10.0_um
